# AD-89-XG11_0.1uM

Organism: Homo sapiens
Source: Harmonizome dataset NIBR DRUG-seq U2OS MoA Box Gene Expression Profiles
Set type: drug perturbation
Association: gene-drug perturbation associations by differential expression of gene following drug perturbation
Measurement: gene expression by RNA-seq

Dose=0.1uM, Ethyl Beta-Carboline-3-Carboxylate, receptor blocker targeting GABRA1, GABRA2, GABRA3, GABRB3, GABRG2 (Novartis, 105078)

Increased expression (13):
- APRT (adenine phosphoribosyltransferase)
- CCT7 (chaperonin containing TCP1 subunit 7)
- PGP (phosphoglycolate phosphatase)
- THOC6 (THO complex subunit 6)
- RPS28 (ribosomal protein S28)
- VPS28 (VPS28 subunit of ESCRT-I)
- PPDPF (pancreatic progenitor cell differentiation and proliferation factor)
- MRPL37 (mitochondrial ribosomal protein L37)
- RPL37 (ribosomal protein L37)
- MYL2 (myosin light chain 2)
- PDXK (pyridoxal kinase)
- CDC123 (cell division cycle 123)
- EIF5AL1 (eukaryotic translation initiation factor 5A like 1)

Decreased expression (8):
RPS3A, RPS20, COA4, LAMP2, GGH, RPS27A, SNRNP27, SHQ1

Link: https://pubchem.ncbi.nlm.nih.gov/compound/105078
